BRINP1
Homo sapiens, CM4AI KOLF21J CRISPRi Gene Perturbation Atlas, Harmonizome

Up-regulated genes (255):
ABCA10, ABCA9, ABRA, ACTL6B, ACY3, ADAM18, AKAP14, ALDH8A1, ALDOB, AMBP, AMOT, ANKRD20A1, ARID3B, ARL13A, ASDURF, ATG7, BAHCC1, BRDT, BSND, C10orf88, C16orf54, C17orf113, C20orf204, C22orf42, C2CD4B,
C2orf72, C6orf163, CAMLG, CAPN9, CATSPER1, CBLIF, CBX8, CCDC74A, CCR7, CD8A, CDKN2B, CDX2, CEL, CER1, CERS5, CFB, CGB7, CLDN20, CLRN2, CLTA, CMTM5, CNTNAP4, CNTNAP5, COPRS, CPA5,
CPHXL2, CPSF3, CSH1, CST11, CUBN, CXCL14, CYP27B1, DAPL1, DAW1, DDX47, DDX53, DEFB124, DEPP1, DEXI, DNAH2, DNAH8, DNAJC22, DPRX, DRD3, DUOX2, DYNLRB2, ELAC2, ELAVL4, ERVFRD-1, ETV2,
EVPL, FAM135B, FAM221B, FAM240B, FAM3D, FBXO39, FCHO2, FGF16, FGFBP1, FMO1, FOLR1, FXYD7, GABRA1, GABRQ, GALNT15, GBP3, GBX1, GGT6, GIP, GLOD5, GPR17, GPRC5A, GRIN3A, H4C15, HEATR9,
HEY1, HLA-DQB2, HORMAD1, HPCAL4, HSD3B2, HSPA1A, IFI35, IFIT1B, IFITM10, IFT56, IHO1, IL10RA, IL12A, IL2RB, IL31RA, ING2, INPP5J, IRX5, ITGB3, KCNE2, KCNQ4, KIF12, KLHL20, LHX2, LHX4,
LIPH, LIPM, LMOD2, LMX1B, LOC124901449, LOC124903317, LOXHD1, LPAR5, LRRC43, LRTM2, LSM2, MAF1, MAPKBP1, MARCHF10, MAZ, MDFIC, MEIG1, MEPE, MGARP, MROH5, MRPS7, MS4A15, MSANTD1, MSC, MSR1,
MTCL2, MYBPC3, MYL10, MYOM3, NAT2, NDUFB3, NR4A3, NUMA1, OIT3, OLAH, OR11H4, OR2AG1, OR6J1, OSGIN1, OTP, P2RY2, PADI6, PANO1, PCDH10, PCDHB11, PCDHGC4, PDC, PFKFB1, PHF24, PITX1,
POTEA, PRDM12, PRDM6, PRDM7, PRICKLE4, PRPF40A, PRSS21, PSMD8, PTCHD4, PTPN13, PTPN20, PTPN7, PUS7, RBM18, RDH16, REN, RNF17, RNF41, RTN4RL1, SCNN1G, SCRG1, SERPINA12, SERTM2, SGCG, SH3TC2,
SHBG, SHISA3, SLC10A6, SLC16A8, SLC26A9, SLC28A1, SLC35F3, SLC39A4, SLC39A5, SLC6A4, SLC9C2, SOWAHD, SPEF1, SPMIP3, SPOCK2, SS18L2, SSC5D, STYK1, SULT1C3, SULT2B1, SZT2, TAL2, TANGO6, TBX15, TBX20,
TF, TFAP2A, TLE1, TMC3, TMED6, TMEM270, TMEM272, TMIGD3, TNFRSF13C, TNFRSF6B, TRAK2, TRMT1L, TRPM2, TSPAN1, TTLL10, UPK3A, USP12, VAX2, VWA3A, WDR20, WNT10B, XG, ZAR1L, ZEB2, ZIC4,
ZNF396, ZNF41, ZNF524, ZNF804B, ZNF835
